CPC013 MCF7 6H-np-001821-10.0
Homo sapiens, Enrichr library LINCS L1000 Chem Pert

Set type: genes differentially expressed after treatment with a drug or compound
Resource: https://clue.io/

Up-regulated or higher (48):
ADAM23 ALDOB AMPD1 AMPD2 ANKRD12 APEH APOE ATP6V0A2 B3GALT1 BNC2 CASKIN2 CCKAR CCR9 CD68 CD81 CDC40 CDHR1 CHMP1B CLN3 CLN8 CNPY2 CRBN DEXI DICER1 EP300
ERGIC3 ERLIN1 FOXC2 IGFBP1 IGHM KAT7 KCND3 KHDRBS3 KLHL21 LOC100170939 MBNL2 METTL4 NOC2L PTK2B RPAP1 SH3BP5 SYNGR3 TFDP1 TMEM258 TSR3 USP14 UTP25 ZNF586

Down-regulated or lower (46):
ZWINT, ZSCAN5A, CCDC40, ATP5MJ, ANXA7, ZNHIT6, RBCK1, PPIL2, P2RY14, TMEM97, ZNF783, ASIC2, ZXDB, PWP1, AKR1C1, CFAP68, ADAMTS7, G6PC2, ZWILCH, ZNF79, ASB4, GJB3, HYOU1, AKAP13, KLHL22,
LDAH, BZW1, ZNHIT2, DYRK1B, BRD3OS, ARID5B, CALU, ASS1, ZSWIM1, ZXDC, IDH3A, LRPAP1, CAPN9, FRMPD1, SPAG7, GPR161, DNAH6, FRZB, KLK13, APMAP, CCDC33
